# nortriptyline-2391

Organism: Homo sapiens
Source: Enrichr library Old CMAP
Set type: genes differentially expressed after treatment with a drug or compound
Resource: http://www.broadinstitute.org/cmap/

Up-regulated or higher (100):
- ACAN (aggrecan)
- ADAM19 (ADAM metallopeptidase domain 19)
- ANKRD13C-DT (ANKRD13C divergent transcript)
- APOBEC3C (apolipoprotein B mRNA editing enzyme catalytic subunit 3C)
- APOE (apolipoprotein E)
- AQP9 (aquaporin 9)
- BTRC (beta-transducin repeat containing E3 ubiquitin protein ligase)
- C11orf16 (chromosome 11 open reading frame 16)
- CACFD1 (calcium channel flower domain containing 1)
- CCDC57 (coiled-coil domain containing 57)
- CCNG2 (cyclin G2)
- CD24 (CD24 molecule)
- CFLAR (CASP8 and FADD like apoptosis regulator)
- CLPS (colipase)
- CNIH3 (cornichon family AMPA receptor auxiliary protein 3)
- COPA (coat protein complex I subunit alpha)
- CRMP1 (collapsin response mediator protein 1)
- CRTC1 (CREB regulated transcription coactivator 1)
- CSNK1E (casein kinase 1 epsilon)
- CYP2A6 (cytochrome P450 family 2 subfamily A member 6)
- DDX3X (DEAD-box helicase 3 X-linked)
- DGKG (diacylglycerol kinase gamma)
- DLGAP4 (DLG associated protein 4)
- DRAM1 (DNA damage regulated autophagy modulator 1)
- DUOX1 (dual oxidase 1)
- ENTPD7 (ectonucleoside triphosphate diphosphohydrolase 7)
- FBXW10B (F-box and WD repeat domain containing 10B)
- FGF16 (fibroblast growth factor 16)
- FGF5 (fibroblast growth factor 5)
- FJX1 (four-jointed box kinase 1)
- FNTB (farnesyltransferase, CAAX box, subunit beta)
- FOXC1 (forkhead box C1)
- FOXO1 (forkhead box O1)
- GATA3 (GATA binding protein 3)
- GDPD3 (glycerophosphodiester phosphodiesterase domain containing 3)
- GPD2 (glycerol-3-phosphate dehydrogenase 2)
- H2BC14 (H2B clustered histone 14)
- HOXA5 (homeobox A5)
- HPCAL4 (hippocalcin like 4)
- HYAL1 (hyaluronidase 1)
- ICA1 (islet cell autoantigen 1)
- IFITM1 (interferon induced transmembrane protein 1)
- IFT27 (intraflagellar transport 27)
- INPP5K (inositol polyphosphate-5-phosphatase K)
- JAK3 (Janus kinase 3)
- KCND3 (potassium voltage-gated channel subfamily D member 3)
- KDM7A (lysine demethylase 7A)
- KHDRBS1 (KH RNA binding domain containing, signal transduction associated 1)
- KIAA0319L (KIAA0319 like)
- KYNU (kynureninase)
- LOC100287025
- LOC100289563
- LPIN1 (lipin 1)
- LTBP3 (latent transforming growth factor beta binding protein 3)
- MAPK8 (mitogen-activated protein kinase 8)
- MC1R (melanocortin 1 receptor)
- MICALL1 (MICAL like 1)
- MINDY2 (MINDY lysine 48 deubiquitinase 2)
- MOB3B (MOB kinase activator 3B)
- MRTFB (myocardin related transcription factor B)
- MSR1 (macrophage scavenger receptor 1)
- MTUS1 (microtubule associated scaffold protein 1)
- MYL10 (myosin light chain 10)
- MYOF (myoferlin)
- OR3A3 (olfactory receptor family 3 subfamily A member 3)
- PARP3 (poly(ADP-ribose) polymerase family member 3)
- PBXIP1 (PBX homeobox interacting protein 1)
- PDE4DIP (phosphodiesterase 4D interacting protein)
- PDGFRA (platelet derived growth factor receptor alpha)
- PDK2 (pyruvate dehydrogenase kinase 2)
- PDLIM4 (PDZ and LIM domain 4)
- PEG10 (paternally expressed 10)
- PGAP3 (post-GPI attachment to proteins phospholipase 3)
- PIK3IP1 (phosphoinositide-3-kinase interacting protein 1)
- PLA2G7 (phospholipase A2 group VII)
- PPFIA3 (PPFI scaffold protein A3)
- PRKCE (protein kinase C epsilon)
- PTGDS (prostaglandin D2 synthase)
- RAB3GAP2 (RAB3 GTPase activating non-catalytic protein subunit 2)
- RAC3 (Rac family small GTPase 3)
- RFPL1 (ret finger protein like 1)
- RGS3 (regulator of G protein signaling 3)
- RPL10 (ribosomal protein L10)
- RPRM (reprimo, TP53 dependent G2 arrest mediator homolog)
- RUNX1 (RUNX family transcription factor 1)
- SERPINI2 (serpin family I member 2)
- SIGLEC7 (sialic acid binding Ig like lectin 7)
- SNX29P2 (sorting nexin 29 pseudogene 2)
- SP4 (Sp4 transcription factor)
- SRF (serum response factor)
- SULT4A1 (sulfotransferase family 4A member 1)
- TENT5C (terminal nucleotidyltransferase 5C)
- TNFRSF10C (TNF receptor superfamily member 10c)
- TNFRSF14 (TNF receptor superfamily member 14)
- TP63 (tumor protein p63)
- TRIM62 (tripartite motif containing 62)
- TSC22D4 (TSC22 domain family member 4)
- WDR91 (WD repeat domain 91)
- ZFP64 (ZFP64 zinc finger protein)
- ZHX2 (zinc fingers and homeoboxes 2)

Down-regulated or lower (100):
- AMT (aminomethyltransferase)
- ANXA2P2 (annexin A2 pseudogene 2)
- ART1 (ADP-ribosyltransferase 1)
- ATAD5 (ATPase family AAA domain containing 5)
- ATP7B (ATPase copper transporting beta)
- AXIN1 (axin 1)
- BRAF (B-Raf proto-oncogene, serine/threonine kinase)
- CA5BP1 (carbonic anhydrase 5B pseudogene 1)
- CAPN5 (calpain 5)
- CASZ1 (castor zinc finger 1)
- CCDC85C (coiled-coil domain containing 85C)
- CDA (cytidine deaminase)
- CDK6 (cyclin dependent kinase 6)
- CHRNA10 (cholinergic receptor nicotinic alpha 10 subunit)
- CKB (creatine kinase B)
- CLCN5 (Cl-/H+ antiporter 5)
- CPNE7 (copine 7)
- DEAF1 (DEAF1 transcription factor)
- DHRS3 (dehydrogenase/reductase 3)
- DOC2A (double C2 domain alpha)
- EXD3 (exonuclease 3'-5' domain containing 3)
- FAM114A1 (family with sequence similarity 114 member A1)
- FAM163A (family with sequence similarity 163 member A)
- FHOD1 (formin homology 2 domain containing 1)
- FOXN2 (forkhead box N2)
- FURIN (furin, paired basic amino acid cleaving enzyme)
- GNL1 (G protein nucleolar 1)
- H1-4 (H1.4 linker histone, cluster member)
- HYAL2 (hyaluronidase 2)
- IPO8 (importin 8)
- JUNB (JunB proto-oncogene, AP-1 transcription factor subunit)
- KCNA3 (potassium voltage-gated channel subfamily A member 3)
- KLK15 (kallikrein related peptidase 15)
- KRI1 (KRI1 homolog)
- LIN7A (lin-7 cell polarity scaffold A)
- LOC100272228
- MICAL3 (microtubule associated monooxygenase, calponin and LIM domain containing 3)
- MPI (mannose phosphate isomerase)
- MPP3 (MAGUK p55 scaffold protein 3)
- MTHFSD (methenyltetrahydrofolate synthetase domain containing)
- MTMR12 (myotubularin related protein 12)
- MYL5 (myosin light chain 5)
- MYO5C (myosin VC)
- NCF1C (neutrophil cytosolic factor 1C (pseudogene))
- NHEJ1 (non-homologous end joining factor 1)
- NPDC1 (neural proliferation, differentiation and control 1)
- NR1H3 (nuclear receptor subfamily 1 group H member 3)
- NTSR1 (neurotensin receptor 1)
- NXF2 (nuclear RNA export factor 2)
- ODAD2 (outer dynein arm docking complex subunit 2)
- OR7E156P (olfactory receptor family 7 subfamily E member 156 pseudogene)
- PARG (poly(ADP-ribose) glycohydrolase)
- PCSK7 (proprotein convertase subtilisin/kexin type 7)
- PKN1 (protein kinase N1)
- POM121 (POM121 transmembrane nucleoporin)
- PPIEL (peptidylprolyl isomerase E like (pseudogene))
- PTGES2 (prostaglandin E synthase 2)
- PYCR3 (pyrroline-5-carboxylate reductase 3)
- QTRT1 (queuine tRNA-ribosyltransferase catalytic subunit 1)
- RBM42 (RNA binding motif protein 42)
- RETN (resistin)
- RNASE3 (ribonuclease A family member 3)
- RNF122 (ring finger protein 122)
- RNPEPL1 (arginyl aminopeptidase like 1)
- RPA4 (replication protein A4)
- RPS6KA4 (ribosomal protein S6 kinase A4)
- RRP9 (ribosomal RNA processing 9, U3 small nucleolar RNA binding protein)
- RTL8C (retrotransposon Gag like 8C)
- SCGB2A2 (secretoglobin family 2A member 2)
- SCML1 (Scm polycomb group protein like 1)
- SEMA4D (semaphorin 4D)
- SETD3 (SET domain containing 3, actin N3(tau)-histidine methyltransferase)
- SHPK (sedoheptulokinase)
- SKI (SKI proto-oncogene)
- SLC22A14 (solute carrier family 22 member 14)
- SNAPC2 (small nuclear RNA activating complex polypeptide 2)
- SPACA9 (sperm acrosome associated 9)
- SPATS2 (spermatogenesis associated serine rich 2)
- SPINT1 (serine peptidase inhibitor, Kunitz type 1)
- STK16 (serine/threonine kinase 16)
- STUM (stum, mechanosensory transduction mediator homolog)
- STXBP5L (syntaxin binding protein 5L)
- SUV39H1 (SUV39H1 histone lysine methyltransferase)
- TBC1D2 (TBC1 domain family member 2)
- TCTA (T cell leukemia translocation altered)
- TCTN2 (tectonic family member 2)
- TRAF2 (TNF receptor associated factor 2)
- TRIM45 (tripartite motif containing 45)
- TRPV1 (transient receptor potential cation channel subfamily V member 1)
- TSPAN5 (tetraspanin 5)
- TSSC4 (tumor suppressing subtransferable candidate 4)
- TUBA4B (tubulin alpha 4b)
- UCN (urocortin)
- URM1 (ubiquitin related modifier 1)
- USP19 (ubiquitin specific peptidase 19)
- VEGFB (vascular endothelial growth factor B)
- WASF3 (WASP family member 3)
- WWC2 (WW and C2 domain containing 2)
- ZNF197 (zinc finger protein 197)
- ZNF276 (zinc finger protein 276)
